# BRD-K60297835_-666_MCF7_6.0_h_10.0_um

Organism: Homo sapiens
Source: Harmonizome dataset LINCS L1000 CMAP Signatures of Differentially Expressed Genes for Small Molecules
Set type: small molecule perturbation
Association: gene-small molecule associations by differential expression of gene following small molecule perturbation
Measurement: gene expression by L1000 assay

Increased expression (74):
1060P11.3, ANXA6, ARG2, ARHGEF2, BEX1, CACNA2D2, CD52, CHI3L1, CHI3L2, COL1A2, CRIP1, CX3CR1, CXCL14, DDIT4, DDX17, DEPP1, DPP4, EFEMP1, EIF5A, ENO1, FABP7, FADS1, FADS2, FAM13A, FOLR1,
FXYD5, GLRX, H1-0, HILPDA, HMOX1, HOPX, IER3, IFI30, ITGB2, KRT19, LAPTM5, LMO3, LXN, LYPD3, MAN1A1, MKNK1, MLLT11, MOXD1, MT1M, NEAT1, NEFL, NELL2, NLGN4X, NTRK2, OLFM1,
PCP4, PCSK1, PNMA2, PTN, PTX3, RAB13, RAPGEF5, RARRES1, RGS2, SLC1A1, SLC25A14, SLC2A6, TAGLN2, TFPI, TIMM9, TMEM100, TMEM45A, TMSB15A, TNFAIP6, TRIM2, UBE2L6, VCAM1, VSIG4, WASF1

Decreased expression (26):
- NFATC3 (nuclear factor of activated T cells 3)
- RRS1 (regulator of ribosome synthesis 1)
- JAG1 (jagged canonical Notch ligand 1)
- KCNN4 (potassium calcium-activated channel subfamily N member 4)
- SFRP1 (secreted frizzled related protein 1)
- S100A2 (S100 calcium binding protein A2)
- MYH10 (myosin heavy chain 10)
- CTSG (cathepsin G)
- KRT17 (keratin 17)
- CXCL13 (C-X-C motif chemokine ligand 13)
- MAP2K3 (mitogen-activated protein kinase kinase 3)
- GALNT3 (polypeptide N-acetylgalactosaminyltransferase 3)
- HBEGF (heparin binding EGF like growth factor)
- TACC1 (transforming acidic coiled-coil containing protein 1)
- CA2 (carbonic anhydrase 2)
- PRKCD (protein kinase C delta)
- TBX2 (T-box transcription factor 2)
- KLK11 (kallikrein related peptidase 11)
- GRWD1 (glutamate rich WD repeat containing 1)
- TNS3 (tensin 3)
- MUC5B (mucin 5B, oligomeric mucus/gel-forming)
- MARCKS (myristoylated alanine rich protein kinase C substrate)
- POU2AF1 (POU class 2 homeobox associating factor 1)
- SMAD7 (SMAD family member 7)
- PDGFA (platelet derived growth factor subunit A)
- ALDH5A1 (aldehyde dehydrogenase 5 family member A1)
